BRD-K67977190_-666_A375_6.0_h_10.0_um
Homo sapiens, Harmonizome dataset LINCS L1000 CMAP Signatures of Differentially Expressed Genes for Small Molecules

Set type: small molecule perturbation
Association: gene-small molecule associations by differential expression of gene following small molecule perturbation
Measurement: gene expression by L1000 assay

Increased expression (14):
ALDOB ANXA4 ASS1 BHMT CHAC1 CLC COPS7A DIPK1A FABP4 G0S2 PPP1R3C RGCC SULF1 TNS3

Decreased expression (10):
AKAP7 GNAS PI3 1060P11.3 FABP5 LAMB1 KRT6B CYP1B1 MALL RARRES1
